Gene list: Levosulpiride-1200 mg/kg in CMC-Rat-Heart-3d
Species: Rattus norvegicus
Database: Enrichr library DrugMatrix
Set type: genes differentially expressed in rat or human cells and tissues after a compound
Resource: https://ntp.niehs.nih.gov/drugmatrix/

Up-regulated or higher (295):
Hspb3, Got2, Inpp5a, Nexn, Hltf, Ndufs7, Atp5po, Plekhb2, Cacna2d1, Pdp1, Selenow, Ypel3, Araf, Swi5, Acss2, Rsl1d1, Ldhb, Anxa5, Nomo1, Sec31a, Nek7, Gstp1, Ctsd, Eef1g, Atp6v1f,
Bhlhe41, Ints13, Stx4, Pfkm, Gbe1, Sytl2, Rps8, Hspb8, Prdx2, Laptm4b, Cd1d1, Atp5f1d, Hand1, Ndfip1, Atp5f1a, Epha4, Rpl6, Dsp, Scp2, Uqcc2, Snx33, Gpc1, Rps10, Tmod1, Nedd4,
Slc25a4, Chpt1, Prdx1, Klf9, Alas1, Nt5e, Slc4a1ap, Ybx1, Igfbp5, Mfn2, Babam2, Ndufb7, Msl2, Cpt1b, Psme1, Gclm, Hadhb, Pln, Hmgb1, Pitpnb, Cox5a, Scn1b, Hipk2, Acat1, Bpgm,
Trim72, Tceal9, Fmc1, Pttg1ip, Lamtor2, Ndufa3, Trappc6a, Ugp2, Eif2s2, Akr1b1, Atp5f1c, Tmed7, Txndc12, Rho, Pmpca, Cdc50a, Lcp1, Dstn, Ccdc141, Rere, Ccni, C1h11orf58, Nfe2l2, Clu, Cfl1,
Pacsin3, Ccdc80, Gypc, Gdi2, Decr1, Nr1d2, Ltap1, Itm2c, Tmed2, Tpd52l1, Gpx3, Btf3, Kdelr2, Smad5, Rps7-ps20, Akap4, Cdk19, Vps25, Mfge8, Macrod1, Thbs4, Atp7b, Rps20, Dlc1, Ppm1a,
Tcf4, Kiaa1191, Bex3, Fam111a, Mat2b, Pdk1, Itgb1, Cox7b, Rpl32, Mif, Spink8, Sln, Rpl29, Dcph1, Dcn, Pecr, P4hb, Ndufb8, Hspb7, Casq2, Fundc1, Hopx, Plcg1, Rrbp1, Ndufs2,
Plpp7, Oaf, Dkk3, Ndufs6, Atp5mf, Gja1, Tpt1, Mgp, Herpud1, Prph, Ptpa, Etfb, Entrep1, Wsb2, Abcc3, Fam162a, Atp5mc2, Eif5, Thtpa, Ybx3, Sod1, Dusp11, Smpd1, Nptn, Fth1,
Mdh2, Pdia3, Dnaja2, Psma2, Rpl10, Wbp2, Ucp2, Khk, Rnase4, Mybpc3, Akap8l, Gnao1, Penk, Col6a3, Ggh, Anapc5, Lum, Hmgn1, Polr2f, Acadl, Bri3, Copb2, Pgk1, Nme2, Nap1l4,
Lamb2, Gabarap, Mrps15, Ube2b, Selenoh, Csnk1d, Fgf9, Hsbp1, Cryab, Parm1, Zfp36l1, Dcxr, Qki, Rps11, Dhdds, Mylk3, Arhgef7, Copz1, Mrps16, Adprhl1, Zeb1, Nop53, Acads, Pcca, Phospho1,
Son, S100a16, Arf5, Gda, Tnf, LOC690109, Pdk2, Ivd, Rps17, Acsl1, Tnni3, Use1, Hif1a, Hddc3, Csrp3, Tpm1, Jade1, Ndufa5, Pofut2, Cd74, Eif4ebp1, Atp5mc1, Stard10, Mrpl17, Suclg1,
Rab11b, Vegfb, Guk1, Col6a1, Tarbp2, Cops9, Ptpn3, Snw1, Prkar1a, Slc29a1, Dohh, Ak3, Cavin1, Hprt1, Rnasek, Pde4dip, Crat, Sdhd, Hrc, Cxxc5, Tnnt2, Apoe, Cd63, Kcnb1, Myl3,
RGD1564906, Sesn1, Nudt4, Vwf, Hypk, Mmp2, Tceal8, Tgoln2, Tbca, Mfn1, Ldhal1, Adh1c, Cpd, Dus1l, Rab6a, Man1c1, Rps5, Cox6a2, Pon2, Nisch

Down-regulated or lower (305):
Abra, Acaa2, Acadm, Acta1, Actn2, Actr10, Acvrl1, Acy1, Adam15, Adamts1, Adora3, Afg3l2, Ahdc1, Alas2, Alkbh3, Amfr, Amhr2, Ankmy2, Ankrd10, Ankrd9, Anp32e, Ap1s2, Apoo, Arhgap21, Arid2,
Atf3, Atp1b1, Atp5mc3, Atp5pb, Baat, Banf1, Bckdhb, Bmal1, Bola3, Bsg, Btbd1, Btg2, Bzw2, C13h1orf115, Ca14, Ca3, Capn15, Cav1, Cavin3, Ccdc47, Ccn2, Ccn3, Ccnd2, Ccng1, Cd48,
Cdk11bl1, Cdkn1a, Cebpd, Chst10, Ciao2b, Ciapin1, Cidea, Cisd1, Cited4, Clk4, Clpx, Cnn1, Coa5, Col4a1, Col5a3, Cops4, Cox10, Cox18, Cox7a2l, Cox8b, Cs, Csde1, Ctbp1, Cul3, Cycs,
Dab2ip, Ddi2, Dennd5a, Depp1, Dhrs11, Dhrs7c, Dnpep, Dock9, Dram2, Dusp2, Dynll1, Echs1, Eef1b2, Efr3a, Egln3, Ehd2, Eln, Emc10, Enc1, Esam, Fabp4, Fermt2, Fgl2, Fhl1, Fhl2,
Flna, G0s2, Gars1, Glod5, Gnpat, Gsta2, Hacd1, Hadh, Hikeshi, Hip1r, Hk1, Hmga2, Hmgn3, Hrg, Hspa8, Hspb6, Hspe1, Ibsp, Il2rg, Immt, Ing4, Inhbe, Irf7, Itgb1bp2, Jup,
Kank1, Kcna2, Kgd4, Klf4, Kmt2b, Larp4b, Lmod2, LOC120101643, LOC685548, Lsm14a, Lsm5, Ltbp4, Maf1, Mcee, Mcrip2, Mgat3, Micos10, Mlip, Mrfap1, Mrpl11, Mrpl16, Mrpl28, Mrps14, Mrps5, Mrps9,
Mtx2, Myadm, Myh11, Mypn, Napa, Ndufb10, Ndufb11, Ndufb5, Ndufv2, Nedd8, Nid2, Nipsnap1, Nlgn2, Nnat, Nnt, Nptxr, Nsun2, Ntmt1, Oas1k, Pabir1, Pacsin2, Palm2akap2, Pan3, Pcbp1, Pccb,
Pcna, Pcolce, Pcsk6, Pdk4, Pdlim3, Pfdn1, Pgam1, Pgap4, Pgap6, Pgm2, Phb2, Pkdcc, Pklr, Pkp2, Plat, Pmvk, Pnpla2, Popdc2, Ppa1, Ppif, Ppp1r3c, Ppp2ca, Ppp4r3a, Prc1, Psmb2,
Psmb3, Psmb7, Psmd13, Ptgr2, Ptp4a3, Ptpn11, Ptpn7, Rangrf, Retsat, Rgs5, Rhoa, Rhoc, Rhot1, Rmnd5a, Rnf10, Rnf7, Rnps1, Rock2, Rpl10a, Rpl23, Rpl39, Rps15, Rps19, Rps6, Rraga,
Rrp7a, Rsad2, RT1-Da, Rtl8a, S100a9, Samm50, Scn4a, Sdhb, Serpini2, Sf3b2, Sfpq, Sh3bgr, Shank3, Slc16a1, Slc2a4, Slc38a2, Smap2, Snrnp27, Snx3, Sorbs1, Sorbs2, Sparc, Sptbn1, St3gal5, St3gal6,
Stip1, Stk10, Stmn1, Sugp2, Tacr1, Tagln, Tagln2, Tcea3, Tcp11l2, Tfrc, Thap3, Timm10, Timm17a, Timm21, Timp4, Tjp1, Tle5, Tmem134, Tmem147, Tmem14c, Tmem204, Tmem256, Tmem38a, Tmem65, Tmem80,
Tnfaip1, Tnfrsf12a, Tns1, Tob2, Tomm22, Tpm2, Triobp, Tsen34, Tspan3, Tuba1b, Tubb4b, Tubb5, Txn1, Txnip, Tyrobp, Uba2, Ube2j2, Ubl3, Ucp1, Unc50, Uqcrh, Usp5, Vdac2, Wbp1l, Wdr13,
Wdr83os, Wtap, Xirp1, Zbtb7a, Zfp330
